CPC019 A549 24H-BRD-K31706415-10.0
Homo sapiens, Enrichr library LINCS L1000 Chem Pert

Set type: genes differentially expressed after treatment with a drug or compound
Resource: https://clue.io/

Up-regulated or higher (91):
ABCA6, ACTG1, ADCY2, ADGRE5, AFF1, ALG12, ALMS1, ANK1, APBA1, ARHGAP19, ARHGAP22, ASRGL1, ATF5, ATP2B1, ATP6V0E1, ATXN10, BCR, BTF3P11, C1orf35, C2CD5, C6orf47, CASP1, CBLL1, CCHCR1, CCKAR,
CCL25, CCR9, CDC14A, CDHR1, CEP76, CNOT6, CRBN, CREB1, CROCC, CYP2E1, CYP2W1, DDX28, DLEC1, DSG1, EAF2, EPN2, ERLIN1, ESYT1, FAM149B1, FFAR2, FRMPD1, GAPDH, GRID2, GTF2H2B, HOMER2,
HSD17B11, HTR2C, HTR3A, IFNGR1, IKZF1, INF2, ING1, ITGA8, JPT2, KAZALD1, KIF5C, LOXL2, MAP2K2, MEIS3P1, MTCL1, MTMR7, NALF1, NBR1, NCR3, NPC1, NPY, NR0B1, NR0B2, PHKB, PIN1,
PKP3, POLE2, PRAF2, SH3BP5, SLC5A6, TAOK2, TAX1BP1, TBC1D1, TRIM13, UBQLN2, ZSCAN5A, ZSWIM1, ZWILCH, ZWINT, ZXDB, ZXDC

Down-regulated or lower (95):
- ACTB (actin beta)
- ACTR5 (actin related protein 5)
- ADAM5 (ADAM metallopeptidase domain 5 (pseudogene))
- ADCY1 (adenylate cyclase 1)
- ADGRE3 (adhesion G protein-coupled receptor E3)
- AGGF1 (angiogenic factor with G-patch and FHA domains 1)
- ALAD (aminolevulinate dehydratase)
- ALOX12 (arachidonate 12-lipoxygenase, 12S type)
- ALPL (alkaline phosphatase, biomineralization associated)
- ANKLE2 (ankyrin repeat and LEM domain containing 2)
- ANKRD27 (ankyrin repeat domain 27)
- ANKRD36BP2 (ankyrin repeat domain 36B pseudogene 2)
- ANKRD55 (ankyrin repeat domain 55)
- ANO2 (anoctamin 2)
- AP4S1 (adaptor related protein complex 4 subunit sigma 1)
- APAF1 (apoptotic peptidase activating factor 1)
- APPBP2 (amyloid beta precursor protein binding protein 2)
- ARHGAP26 (Rho GTPase activating protein 26)
- ARHGDIB (Rho GDP dissociation inhibitor beta)
- ARL1 (ARF like GTPase 1)
- ARMC8 (armadillo repeat containing 8)
- ARSB (arylsulfatase B)
- ASB1 (ankyrin repeat and SOCS box containing 1)
- ASTN1 (astrotactin 1)
- ATP6V1D (ATPase H+ transporting V1 subunit D)
- ATRX (ATRX chromatin remodeler)
- AURKA (aurora kinase A)
- BABAM2 (BRISC and BRCA1 A complex member 2)
- BTN3A1 (butyrophilin subfamily 3 member A1)
- C2CD2 (C2 calcium dependent domain containing 2)
- CCKBR (cholecystokinin B receptor)
- CD47 (CD47 molecule)
- CD84 (CD84 molecule)
- CD86 (CD86 molecule)
- CDC16 (cell division cycle 16)
- CDH18 (cadherin 18)
- CENPA (centromere protein A)
- CES3 (carboxylesterase 3)
- CETP (cholesteryl ester transfer protein)
- CHST3 (carbohydrate sulfotransferase 3)
- COL5A1 (collagen type V alpha 1 chain)
- CPNE6 (copine 6)
- CRB1 (crumbs cell polarity complex component 1)
- DAXX (death domain associated protein)
- DEGS1 (delta 4-desaturase, sphingolipid 1)
- DLX4 (distal-less homeobox 4)
- DUSP3 (dual specificity phosphatase 3)
- DUSP7 (dual specificity phosphatase 7)
- EED (embryonic ectoderm development)
- EGFR (epidermal growth factor receptor)
- ENOPH1 (enolase-phosphatase 1)
- FCAR (Fc alpha receptor)
- FERMT2 (FERM domain containing kindlin 2)
- FGFR2 (fibroblast growth factor receptor 2)
- FLAD1 (flavin adenine dinucleotide synthetase 1)
- FOLH1 (folate hydrolase 1)
- FRAT1 (FRAT regulator of Wnt signaling pathway 1)
- FRAT2 (FRAT regulator of Wnt signaling pathway 2)
- FXYD3 (FXYD domain containing ion transport regulator 3)
- GABRG2 (gamma-aminobutyric acid type A receptor subunit gamma2)
- GFI1B (growth factor independent 1B transcriptional repressor)
- GMIP (GEM interacting protein)
- GPATCH3 (G-patch domain containing 3)
- GPX7 (glutathione peroxidase 7)
- GRK3 (G protein-coupled receptor kinase 3)
- GRM1 (glutamate metabotropic receptor 1)
- GTF2E2 (general transcription factor IIE subunit 2)
- GUCY1A2 (guanylate cyclase 1 soluble subunit alpha 2)
- H2AC8 (H2A clustered histone 8)
- HPCA (hippocalcin)
- HROB (homologous recombination factor with OB-fold)
- IL1R1 (interleukin 1 receptor type 1)
- JMJD6 (jumonji domain containing 6, arginine demethylase and lysine hydroxylase)
- KIFBP (kinesin family binding protein)
- LAGE3 (L antigen family member 3)
- LAMA3 (laminin subunit alpha 3)
- MAP3K4 (mitogen-activated protein kinase kinase kinase 4)
- MELK (maternal embryonic leucine zipper kinase)
- NGRN (neugrin, neurite outgrowth associated)
- OXCT1 (3-oxoacid CoA-transferase 1)
- PAGR1 (PAXIP1 associated glutamate rich protein 1)
- POP4 (POP4 ribonuclease P/MRP subunit)
- PSME2 (proteasome activator subunit 2)
- PTPRC (protein tyrosine phosphatase receptor type C)
- RAB31 (RAB31, member RAS oncogene family)
- RPL39L (ribosomal protein L39 like)
- SACK1E (scaffolding CK1 anchoring protein E)
- STAMBP (STAM binding protein)
- STAT5B (signal transducer and activator of transcription 5B)
- TDRD3 (tudor domain containing 3)
- TGFBR2 (transforming growth factor beta receptor 2)
- TIMM17B (translocase of inner mitochondrial membrane 17B)
- TOR1A (torsin family 1 member A)
- WASF3 (WASP family member 3)
- ZC2HC1C (zinc finger C2HC-type containing 1C)
